Gene set: CPC009 A549 6H-BRD-K79222491-10.0
Species: Homo sapiens
Database: Enrichr library LINCS L1000 Chem Pert
Set type: genes differentially expressed after treatment with a drug or compound
Resource: https://clue.io/

Up-regulated or higher (136):
AAGAB ABI2 ACOX1 ADAMTS7 ADCK2 ADCY9 ADGRG1 AFF1 AGER ALG8 ALMS1 ANGEL2 APOE AQP4 ASS1 ATOSB ATP6V0A1 ATP6V0E1 ATXN2L CACNB2 CACNG4 CADM4 CAPN9 CARMIL1 CCDC91
CCL4 CDKL3 CEP72 CIAPIN1 CIB2 CLCNKB CNOT3 CNOT8 COCH COPZ1 COX7C CPSF7 DECR2 DLEC1 DNPH1 DPT DPY19L2P2 DTX2 EID1 FKBP1A GJB3 GYG1 HIC2 HMBS HTR5A
HUNK HUS1 ID3 ID4 IER3IP1 IFI44L IFNW1 IGF2R IGFALS IGHM IGSF3 IL12A IL22RA1 ITGA2B ITGA4 ITGA7 ITGA8 ITGB4 ITIH4 ITPR1 KCNK15 KDM4A KIAA0509 KIF18B KIF22
KLHL22 KLK13 KNG1 KNOP1 KRT31 KRT4 LILRB3 MOG MSX1 MTCL2 NFIB NFKBIB NPAS1 NPAS2 NPEPL1 NPRL3 NPTN NR3C1 NR3C2 NR4A3 NRF1 NRP1 OAS2 OR10J1 PDE4DIP
PHC1 PPFIBP2 PPIA PPP1R7 PPP2R5D PRPF18 PTPN22 PTPRF RADX RASA1 REEP4 RPA1 RREB1 SEC63 SEPTIN6 SHTN1 SOS2 SYNRG TCF12 TEDC2 TG TGFB2 TM4SF1 UTP14A WASHC3
WFDC8 WNT7A WSB1 WSB2 XBP1 XK XPO6 ZBTB24 ZFAND5 ZNF512B ZNF821

Down-regulated or lower (187):
GAL C3 HSF1 BSPRY CHIC2 CYP4A11 DNASE1L1 FFAR3 BHMT DHRS2 CYFIP2 LINC00597 NMT1 GJB1 KIF14 HEG1 DPYSL3 CYP27B1 HAS1 FUCA1 FLAD1 DAXX CALM1 PLSCR3 BNC2
CCND3 RALA RHOV CSRP1 DNAI2 PRPF31 ALX3 EED ARHGAP44 DMAC2L DDT GPR31 CD180 DAAM1 KAT6A RXYLT1 ADAM22 CALU DEGS1 HSD17B11 NNT FAM149A FTCD LPGAT1 EHD1
ESR1 SLC52A1 GADD45A HEMK1 CHD3 CSTF2T ALOX12 MROH7 APOB FUBP1 ANGPTL2 CYB561 RAC2 CTRL ACTB ARHGAP32 HDGFL3 COL9A2 CBFB ANKRD55 BTG3 PCM1 DEPDC5 KHDC4 GNG11
PYCR1 ACO1 ESPL1 HMG20B CTF1 BHLHE40 DHX34 HIF1AN CLXN DNM1 CYBB NR1I2 HROB ABCF1 DIRAS3 ERAP1 PPAT ABLIM1 GNAS JPT2 CACNA1G CCT8 ANXA5 EXOC3 ZNF586
CSN3 AMACR AFDN-DT ADCY10 HADHB DOK5 OXA1L AMDHD2 ATP2C1 SLC25A14 AKAP13 ICAM1 CYLD USP14 NOP16 FPR3 ANXA11 CDKN1C CD6 APOM KLHL21 BABAM2 JADE2 DNALI1 ADAM11
ADH7 HAND2 ANO2 CCR9 COL9A1 DPP6 CASP3 FGF21 SFN ANO1 SKIC2 DDR1 GALNT11 MAP2K5 ADAM17 JMJD6 ACO2 CALCA NUP62 HIKESHI HCG4 FGFR2 FKBP4 CYRIA GBX2
CLP1 AQP4 CHI3L1 GYG2 PTK2B FDFT1 AIP TMCO1 PSIP1 DFFA ABCD2 AGRP ADH5 STAT5B ARHGAP25 ATG12 EML3 ATXN7L1 PSMD2 CBR3 FCER1G FOXO1 DDX19A METRN PHGDH
CELSR1 ELAC1 SH3BP5 FLOT1 CD84 DNAJA3 ABCA1 PARP1 STAT3 CGGBP1 TIMP2 B3GALT1
